# Volasertib_HS-578T

Organism: Homo sapiens
Source: Harmonizome dataset Tahoe Therapeutics Tahoe 100M Perturbation Atlas
Set type: drug perturbation
Association: gene-drug perturbation associations by differential expression of gene following drug perturbation
Measurement: gene expression by RNA-seq

Volasertib perturbation in HS-578T cell line (Tahoe Therapeutics)

Increased expression (100):
CDH13 IGFBP3 NKAIN3 EXT1 CXCL8 GBE1 COL6A3 SPOCK1 ASPH ZSWIM6 FNDC3B GOLGB1 KCNMA1 EEF2 HIVEP2 RABGEF1 FBN1 HSP90B1 HSPA5 NALF1 LPP CANX ENO1 EFNA5 PDLIM5
RAB7A ZFAND3 FNIP1 VCL ASAP1 CADM1 SEMA5A HSP90AB1 PDIA5 CLIC4 PRELID2 SOD2 PTPRG DCBLD2 MBNL1 IARS1 GLIS3 ANKRD11 B2M SP100 CDK13 TTC3 CALR CALU GFPT1
SMYD3 PTK2 MAGI2 HDAC9 ARIH1 RND3 ZBTB20 PABPC1 ANKHD1 ZCCHC7 MLF1 VPS13B ZNF644 SQSTM1 TMSB4X SEC31A SPDYA HDLBP JARID2 ABL2 ANO10 VMP1 SEC24D AGO3 PPP1R15A
TRPS1 SND1 PGM3 NHS RAB2A P4HA2 FMNL2 ZC3HAV1 BRD2 AGAP1 APP COG5 ANXA1 BTBD9 INTS6 ANKRD28 MACF1 OSBPL8 GNAI3 RFX3 IQGAP1 PMM2 COPA NEK10 ATXN1

Decreased expression (100):
NDRG1, FN1, MT2A, SERPINE1, TIMP3, CD44, GAPDH, COL1A1, PTMA, SPARC, TGFBI, LOXL2, MARCKS, SMAD3, MT1X, TFPI, KMT2E, KLF7, ITGA5, F3, ATP13A3, ELL2, STC1, MTSS1, HILPDA,
VEGFA, TM4SF1, TNIP1, TOP2A, ARRDC3, TMSB10, ADM, COL1A2, FBXO32, ITGA2, WSB1, UGCG, PLAUR, MAP1B, UBR5, LGALS1, ECE1, LTBP1, HMGA1, HAS2, LMAN1, ZNF292, RBPJ, YWHAZ, AXL,
POTEF, TAGLN2, CENPF, DPYSL3, S100A9, NPEPPS, SLC25A37, PFN1, ZFP36L1, P4HA1, KCTD9, FTL, NFIX, CYB5R3, DEPP1, XPO1, USP3, ACSL3, KMT2A, DHRS3, NUCKS1, TIMP1, S100A6, WWTR1, TPM1,
SQLE, LOC112694756, RNF24, PSMA7, ERO1A, ARHGAP29, IL6, FCHSD2, CD109, ESYT2, PNISR, PPFIBP1, KDM3A, SETD5, ITGA3, TRAM2, EHD2, PXDN, UBC, RTN4, TMEM165, KLF6, HIF1A, H3-3B, MIER1
